Organism: Homo sapiens
Source: Harmonizome dataset LINCS L1000 CMAP Signatures of Differentially Expressed Genes for Small Molecules
Set type: small molecule perturbation
Association: gene-small molecule associations by differential expression of gene following small molecule perturbation
Measurement: gene expression by L1000 assay

Increased expression (178):
CXCL3, IER3, CAST, COL9A3, COL10A1, MFHAS1, BGN, CHST15, MMP10, CCL18, SLC39A14, SLC2A6, JADE2, EHD1, EPAS1, ZC3H12A, STC1, CTSK, MAFF, MYO1D, HOMER2, ALCAM, CXCL2, MGLL, PHLDA1,
GRB10, BCL2A1, STK26, IL24, PLAU, AMPD3, MT1F, IL1R1, BNIP3L, GLS, ITPR3, DPP4, SEL1L3, HMGA2, CHI3L1, CXCL8, UPP1, SLCO4A1, MICAL2, LPXN, MAPKAPK2, F2RL1, TLR2, PFKFB3, KLF4,
CCL2, ABCG1, SFTPB, LIF, SLC43A3, PDE4B, BIK, RAB31, PLAUR, CEACAM6, CXCL6, WSB1, LAMC2, IL1A, TNFAIP3, TREM1, NFKB1, DDIT4, NFKBIA, PKM, CLIC4, GRIA2, LGALS3, DUSP6, EDNRA,
SAT1, PSD3, NKX3-1, GPM6A, COMP, IL1RN, RNF167, MT1X, CH25H, CD55, MAP4K4, JUNB, TPBG, NRIP1, NPC1, SLC2A3, BMP2, G0S2, CDC42BPA, KCNN4, VAT1, SERPINI1, ITGA5, SPRY4, DUSP5,
HK2, LRP10, DHRS7, CYB5R2, CHIC2, MT1HL1, SLC39A8, PLEKHB1, MYO6, SDC4, ADO, NINJ1, TCIM, CDKN1A, PTPRE, GPR137B, MAP7, MTSS1, CXCL1, CCL20, STX1A, ASPN, NDRG1, CD9, ICAM1,
VNN1, MMP1, MAPT, STK39, RELB, RHOF, CXCL5, 1060P11.3, SOX4, ANO1, SOD2, HMOX1, MMP3, TMSB15A, CCNG2, LAMB3, ANXA5, SPHK1, AREG, LRRC15, PRKCD, IL1B, INHBA, GSN, GREM1,
NAMPT, TNIP1, KLHL21, TNFAIP6, SLC12A2, MTMR11, PTGS2, IL6, RNF19B, FLNA, RETREG1, MMP9, AKAP12, MT1H, SOX9, DRAM1, CTSB, RAPGEF5, ARHGEF2, PROM1, ADRB2, TFPI2, EFNA1, RGS2, PTPN12,
PHLDA2, NT5E, AGR2

Decreased expression (61):
- AKR1C1 (aldo-keto reductase family 1 member C1)
- AKR1C2 (aldo-keto reductase family 1 member C2)
- ALDH1A1 (aldehyde dehydrogenase 1 family member A1)
- CAV1 (caveolin 1)
- CCN1 (cellular communication network factor 1)
- CCNA2 (cyclin A2)
- CCT2 (chaperonin containing TCP1 subunit 2)
- CNN3 (calponin 3)
- DNAJB1 (DnaJ heat shock protein family (Hsp40) member B1)
- DNAJB4 (DnaJ heat shock protein family (Hsp40) member B4)
- EFEMP1 (EGF-like fibulin extracellular matrix protein 1)
- FKBP11 (FKBP prolyl isomerase 11)
- GABRE (gamma-aminobutyric acid type A receptor subunit epsilon)
- GATA3 (GATA binding protein 3)
- GBP1 (guanylate binding protein 1)
- GCLC (glutamate-cysteine ligase catalytic subunit)
- GUSBP11 (GUSB pseudogene 11)
- HMGCS1 (3-hydroxy-3-methylglutaryl-CoA synthase 1)
- HSDL2 (hydroxysteroid dehydrogenase like 2)
- HSPD1 (heat shock protein family D (Hsp60) member 1)
- IFI44 (interferon induced protein 44)
- IFI44L (interferon induced protein 44 like)
- IGHD (immunoglobulin heavy constant delta)
- IGHM (immunoglobulin heavy constant mu)
- IGKV1-5 (immunoglobulin kappa variable 1-5)
- IGLJ3 (immunoglobulin lambda joining 3)
- IGLV2-23 (immunoglobulin lambda variable 2-23)
- KCTD12 (potassium channel tetramerization domain containing 12)
- KIF20A (kinesin family member 20A)
- KRT13 (keratin 13)
- LPAR6 (lysophosphatidic acid receptor 6)
- LRRC17 (leucine rich repeat containing 17)
- LYPD1 (LY6/PLAUR domain containing 1)
- MEIS2 (Meis homeobox 2)
- MID1 (midline 1)
- MYC (MYC proto-oncogene, bHLH transcription factor)
- NIPSNAP1 (nipsnap homolog 1)
- NOLC1 (nucleolar and coiled-body phosphoprotein 1)
- OLFML3 (olfactomedin like 3)
- OXTR (oxytocin receptor)
- P3H2 (prolyl 3-hydroxylase 2)
- PARP2 (poly(ADP-ribose) polymerase 2)
- PBX3 (PBX homeobox 3)
- PDGFD (platelet derived growth factor D)
- PIR (pirin)
- PLAC8 (placenta associated 8)
- PLK2 (polo like kinase 2)
- PRAME (PRAME nuclear receptor transcriptional regulator)
- PSPH (phosphoserine phosphatase)
- RBP1 (retinol binding protein 1)
- ROBO1 (roundabout guidance receptor 1)
- RRS1 (regulator of ribosome synthesis 1)
- SCGB1D2 (secretoglobin family 1D member 2)
- SKP2 (S-phase kinase associated protein 2)
- SPAG16 (sperm associated antigen 16)
- STAT1 (signal transducer and activator of transcription 1)
- TCTN1 (tectonic family member 1)
- TPM1 (tropomyosin 1)
- TWIST1 (twist family bHLH transcription factor 1)
- UCHL1 (ubiquitin C-terminal hydrolase L1)
- WT1 (WT1 transcription factor)

Set: BRD-A15079084_phorbol-12-myristate-13-acetate (PMA)_NCIH2073_6.0_h_10.0_um
